Nfyb KD mouse GSE56838 sample 1342
Mus musculus, Enrichr library Gene Perturbations from GEO

Study: GSE56838
Set type: genes differentially expressed after knockdown, knockout, mutation or overexpression of the named gene
Resource: http://www.ncbi.nlm.nih.gov/geo/

Up-regulated or higher (278):
1700018B24Rik 2310076G05Rik 3110040M04Rik 8030474K03Rik 9130008F23Rik 9230114K14Rik A630072M18Rik Acta1 Acta2 Actc1 Acyp2 Adgrl2 Ahnak2 AI428898 Amotl2 Anxa1 Anxa3 Anxa8 Ap1s3 Apela Arap2 Arg2 Arhgef26 Asb13 BC080696
Bmerb1 Bmi1 Btbd18 Btg2 Btla C77370 Ca4 Calcr Cald1 Ccdc122 Ccdc158 Ccdc86 Ccn1 Ccn2 Ccng1 Cd109 Cd200 Cd34 Cdh9 Cdkn2a Cdkn2b Cenpm Cep170b Cgref1 Cited1
Cldn6 Cldn7 Cnn2 Coch Col11a1 Col5a2 Colec12 Commd3 Coxfa4l3 Cpeb1 Cpeb2 Cpt1c Crabp2 Creld2 Crip2 Crlf1 Crygb Crygd Csrp1 D630023F18Rik Dcaf12l1 Dcxr Ddah1 Ddit4l Ddx4
Dmkn Dmrtb1 Dusp4 Eeig2 Ei24 Eif5a2 Elovl4 En2 Eomes Fam162b Fam171b Fam217b Fat1 Fgfbp1 Fgfbp3 Fhit Flna Fmc1 Fmr1nb Fndc3c1 Gadd45g Gbp2 Gbp2b Gbp3 Gca
Gcm1 Gm11783 Gm16136 Gm2897 Gm3373 Gpat3 Gpc4 Grhl3 Grip1 Gsto1 Gulp1 Gyg1 H3c15 Hacd2 Hdgfl3 Hmgcll1 Homer3 Hsdl1 Hsf5 Id1 Idh3g Il17b Il33 Ilk Insm1
Irgm1 Irs2 Itga8 Jun Kbtbd3 Khdrbs3 Klf7 Klhl42 Krt18 Krt8 L3hypdh Ldoc1 LHFP Lpar4 Lpar6 Lpp Ltb4r2 Ly6a Ly96 Magea9 Map7d2 Mcam Mlana Mlf1 Moxd1
Pfn2 Ms4a10 Ms4a4d Myl9 Ndn Nefh Nfyc Nmnat1 Nrk Nsmaf Nudt10 Nudt11 Id3 Otx2 Pam Parm1 Parva Pcdh8 Pde3b Pdpn Pdzrn3 Perp Pgap4 Phlda1 Phlda3
Phldb2 Pierce1 Pim2 Pla2g4a Plin2 Pm20d2 Pmaip1 Polr2a Ppp1r36 Prkd1 Prom1 Prtg Ptgs2 Ptpn14 Pxdn Pyurf Rb1 Rbm46 Rbms1 Rbp1 Reg1 Rhox13 Rhox6 Rhox9 Rims1
Ripk4 Rln1 Rnf128 Rnf169 Rnf217 Rnf227 Rprm Rtkn S100a6 Sack1h Sall2 Scand1 Scml2 Sdc4 Selenop Serpinb9b Serpine2 Sertad4 Sfn Sh3bgrl Shank3 Shtn1 Slc25a24 Slc25a31 Slc26a2
Slc27a3 Slc35f1 Slc40a1 Slitrk4 Smad6 Smyd2 Snrk Snx25 Sohlh2 Sos2 Sox11 Srsf12 St14 St6gal2 Stbd1 Susd6 Sycp1 Sycp2 Taf7l Taf7l2 Tafa5 Tagln Tchh Tdrkh Tent5c
Tex12 Tex13b Tex15 Tex16 Tex19.1 Thbs1 Tm6sf1 Tmem150a Tmem59l Tox3 Tpm1 Tpm4 Tram1l1 Trim68 Trp53inp1 Tspan2 Tspan6 Tusc1 Uba1y Ubtfl1 Ugt8a Usp17la Vopp1 Wdr35 Zfp352
Zfp365 Zfp711 Zfp800

Down-regulated or lower (322):
1700019A02Rik, 2210411A11Rik, 2210418O10Rik, 2310030G06Rik, 2310043M15Rik, 2410137M14Rik, 2510002D24Rik, 2610318N02Rik, 5730437C12Rik, 9330159F19Rik, 9330199F22Rik, A2m, A4galt, Aass, Acat3, Acbd7, Accsl, Acot1, Actn3, Adgrd1, Adhfe1, Aifm1, Aim2, Aire, Aldh18a1,
Aldh1l2, Aldoc, Alkbh6, Ankmy2, Ankrd35, Ankrd37, Ano9, Anp32a, Arrdc4, Ascl2, Aspg, Atf4, Atp10d, Aurkb, Aurkc, B4galnt4, Bbs1, BC028528, Bcdin3d, Bdh2, Bhlhe40, Blnk, Bnip3, Brwd3, C030013E06Rik,
Cabp4, Calca, Calml4, Catsperd, Ccdc160, Ccdc89, Ccng2, Cd68, Cdc25b, Cdc25c, Cds2, Cdyl2, Ceacam20, Cetn2, Cfap144, Chac1, Chsy1, Cks1b, Clcnkb, Cpt1a, Crisp1, Cryzl1, Ctsf, Cubn, Cyb5b,
Cyp20a1, Cyp39a1, D17H6S56E-5, D1Pas1, D630039A03Rik, Dhdh, Dicer1, Ebp, Eddm13, Egln3, Egr1, Elf3, Elp4, Ephx2, Epx, Fads2, Fah, Fam241b, Fbxo16, Fgf15, Fhod3, Frmd4a, Fxyd6, Fzd5, G0s2,
Gab1, Gjb3, Gjb5, Gli2, Gm14022, Gm2381, Gm2a, Gm4349, Gm4924, Gm6658, Gna15, Gpa33, Gprc5b, Gpt2, Gpx7, Gsta3, Gstm2, Gstt1, Gstt2, Gstt3, Gtsf1, Gtsf1l, H1f0, H2-Q7, H2-T13,
H3c2, Hacl1, Hal, Hck, Hes1, Hibch, Hint2, Hk1, Hopx, Hsp90b1, Hspb6, Ier3, Ifitm3, Inhbb, Iqcg, Itpka, Jdp2, Kdm4a, Khdc3, Klf2, Klhl10, Klk1, Kng1, Lactb2, Lemd1,
Lgals3, Lgmn, Lix1l, LOC100504708, LOC102633824, Loxl2, Lrrc34, Lrrc8d, Lrriq4, Ly75, Manba, Map10, Mavs, Mcf2, Meioc, Mical1, Mitf, Morn4, Mrpl41, Ms4a6d, Msl3, Mthfd2, Mttp, Mymx, Myo1f,
Myo1g, Myo5c, Nadk2, Ndrg2, Ndrg4, Ndufb11b, Neat1, Nfyb, Nkx6-3, Nlrp4a, Nlrp4f, Nos3, Nqo2, Nupr1, Oas1a, Ooep, Osbp, Mia, Otub2, Ovgp1, Oxnad1, Parp16, Pck2, Pclaf, Pcyox1l,
Pdcl, Pde9a, Pdgfrb, Pdlim4, Pecam1, Pfkp, Phf11d, Phgdh, Pkhd1, Pla1a, Plaat3, Platr4, Pm20d1, Pnpo, Pnrc2, Poglut2, Polr3gl, Porcn, Ppef2, Ppp1r1a, Prcd, Prr23a3, Prx, Psat1, Psph,
Pycr1, Rab39a, Rcn3, Rhox5, Rlbp1, Rnf19a, Rnf5, Rp2, Sapcd2, Scd1, Scd2, Sdf2l1, Sema4a, Serpinb6c, Sfrp1, Spp1, Six1, Slc11a1, Slc15a1, Slc1a4, Slc25a12, Slc25a13, Slc25a16, Slc2a3, Slc38a5,
Slc43a3, Slc47a1, Slc5a4b, Slc7a1, Slc9b2, Slfnlnc, Smarcd3, Smoc1, Smpdl3b, Snx1, Acat2, Sptssa, Srgn, Stmn2, Stmn3, Stra8, Styxl2, Sult6b1, Tceanc, Tcl1, Tdrd12, Tekt1, Tet2, Tgfbi, Thy1,
Tm7sf2, Tmbim1, Tmem256, Tmt1a2, Tnfsf11, Tnfsf13, Tnfsf9, Tnni3, Trib3, Tspo, Tst, Tsx, Ttc12, Ttc29, Tubb2a-ps2, Tulp2, Ugdh, Upk3bl, Urah, Vegfa, Vwf, Wfs1, Xlr3b, Zbtb8b, Zfp101,
Zfp119b, Zfp157, Zfp472, Zfp516, Zfp563, Zfp599, Zfp619, Zfp709, Zfp74, Zfp799, Zfp810, Zfp811, Zfp846, Zfp870, Zfp941, Zfp952, Zfp955a, Zfp955b, Zfp991, Zic2, Zic5, Znf41-ps
